# AA-24-SQ13_10uM

Organism: Homo sapiens
Source: Harmonizome dataset NIBR DRUG-seq U2OS MoA Box Gene Expression Profiles
Set type: drug perturbation
Association: gene-drug perturbation associations by differential expression of gene following drug perturbation
Measurement: gene expression by RNA-seq

Dose=10uM, SR 2640, Leukotriene Antagonists targeting CYSLTR1 (Novartis, 128355)

Increased expression (3):
- VIM (vimentin)
- RHOG (ras homolog family member G)
- NME4 (NME/NM23 nucleoside diphosphate kinase 4)

Decreased expression (3):
RPS12, BUB3, ST13

Link: https://pubchem.ncbi.nlm.nih.gov/compound/128355
